BRD-K53414658_tivozanib_HA1E_24_h_3.33_um
Homo sapiens, Harmonizome dataset LINCS L1000 CMAP Signatures of Differentially Expressed Genes for Small Molecules

Set type: small molecule perturbation
Association: gene-small molecule associations by differential expression of gene following small molecule perturbation
Measurement: gene expression by L1000 assay

Increased expression (24):
- BEX3 (brain expressed X-linked 3)
- BPHL (biphenyl hydrolase like)
- CCNA1 (cyclin A1)
- CLDN3 (claudin 3)
- COL5A2 (collagen type V alpha 2 chain)
- CTSB (cathepsin B)
- CXCL2 (C-X-C motif chemokine ligand 2)
- EGF (epidermal growth factor)
- GREM1 (gremlin 1, DAN family BMP antagonist)
- INHBA (inhibin subunit beta A)
- LEF1 (lymphoid enhancer binding factor 1)
- NME4 (NME/NM23 nucleoside diphosphate kinase 4)
- NRIP1 (nuclear receptor interacting protein 1)
- POSTN (periostin)
- RASGRP1 (RAS guanyl releasing protein 1)
- RGS4 (regulator of G protein signaling 4)
- SCGB2A2 (secretoglobin family 2A member 2)
- SHC1 (SHC adaptor protein 1)
- SRGN (serglycin)
- SRSF6 (serine and arginine rich splicing factor 6)
- SYT1 (synaptotagmin 1)
- TBX3 (T-box transcription factor 3)
- USP7 (ubiquitin specific peptidase 7)
- YWHAE (tyrosine 3-monooxygenase/tryptophan 5-monooxygenase activation protein epsilon)

Decreased expression (35):
- 1060P11.3
- ACKR1 (atypical chemokine receptor 1 (Duffy blood group))
- BIN1 (bridging integrator 1)
- CCND2 (cyclin D2)
- CD36 (CD36 molecule (CD36 blood group))
- CHN2 (chimerin 2)
- CXCL14 (C-X-C motif chemokine ligand 14)
- DHCR24 (24-dehydrocholesterol reductase)
- DPYSL2 (dihydropyrimidinase like 2)
- ELK3 (ETS transcription factor ELK3)
- G0S2 (G0/G1 switch 2)
- GALNT3 (polypeptide N-acetylgalactosaminyltransferase 3)
- GPX3 (glutathione peroxidase 3)
- IFI27 (interferon alpha inducible protein 27)
- IGF2BP3 (insulin like growth factor 2 mRNA binding protein 3)
- ITGB1BP1 (integrin subunit beta 1 binding protein 1)
- KLK10 (kallikrein related peptidase 10)
- KLK11 (kallikrein related peptidase 11)
- KLK6 (kallikrein related peptidase 6)
- KRT19 (keratin 19)
- LAT2 (linker for activation of T cells family member 2)
- MGLL (monoglyceride lipase)
- MS4A1 (membrane spanning 4-domains A1)
- OSBPL3 (oxysterol binding protein like 3)
- PNP (purine nucleoside phosphorylase)
- PROM1 (prominin 1)
- PTGS1 (prostaglandin-endoperoxide synthase 1)
- RASA1 (RAS p21 protein activator 1)
- RNASE1 (ribonuclease A family member 1, pancreatic)
- S100A7 (S100 calcium binding protein A7)
- SLC27A3 (solute carrier family 27 member 3)
- SLC43A3 (solute carrier family 43 member 3)
- STAT1 (signal transducer and activator of transcription 1)
- TM4SF1 (transmembrane 4 L six family member 1)
- ZBTB18 (zinc finger and BTB domain containing 18)
